Organism: Homo sapiens
Source: Harmonizome dataset Tahoe Therapeutics Tahoe 100M Perturbation Atlas
Set type: drug perturbation
Association: gene-drug perturbation associations by differential expression of gene following drug perturbation
Measurement: gene expression by RNA-seq

Increased expression (100):
EEF2, PDE4B, FLNB, TMSB4X, PABPC1, EEF1A1, HDAC9, PDE4D, NFAT5, LOC112694756, RBMS3, CACNB4, ADAM10, FAT1, RPL3, SOX6, AGAP1, TXNRD1, SLC38A2, TBC1D22A, AMOTL2, PRELID2, BNIP3, CLIP1, CD47,
IMMP2L, EZR, GNPDA1, HSPA9, TGFBR3, TTC3, CPED1, PTTG1IP, GBE1, HNRNPA1, ZFAND3, TMEM65, PLXNA1, CRIM1, MTHFD1L, DYNC1H1, GSE1, VCL, DSCAM, SCD, SRRM2, SQSTM1, DUSP4, ARID1A, PGK1,
APP, ARHGEF10, HIVEP2, MYOF, FAM13A, EIF4A2, EXT1, LPP, UBR5, BNIP3L, TEAD1, ANKRD36, GLI2, NCEH1, SPTAN1, SREBF2, NPAS2, NBEA, PTPRF, DLG1, MGAT5, COPA, NFE2L2, PTPRG, GOLGA4,
ZNF217, ANKRD17, PPP2R2A, ZEB1, SMYD3, PICALM, MYO5A, ANKRD11, CAMTA1, DIDO1, NFKB2, SAMD4A, P4HA1, HDLBP, PLEKHB2, TTC28, VPS13A, CAMK1D, FBLN2, ITGB1, TMF1, GCNT1, IBTK, RBPJ, TCF12

Decreased expression (100):
HSP90AA1, RPS6, PTMA, RPLP1, RPL35A, GAPDH, RPS19, HSPA5, RPL34, RPS8, RPL12, RPL23, RPS23, TPT1, RPLP2, PFN1, FTL, RBM25, RPL36, S100A6, RPL28, HSP90B1, RPL19, NAMPT, RPL32,
STAT1, RPL37A, EIF2AK2, TMSB10, HSP90AB1, ERC2, RPS16, RPS3, RPS14, RPS27A, RPL26, DSTN, RPL5, FAM162A, HMGA1, HMGB1, USP3, TOP2A, RPL13A, RPL9, RHOA, TPR, ERO1A, GNAS, SMC4,
RPS21, RPL31, RPL35, RPS17, CCNL1, RPS5, RPS20, TAX1BP1, IFI6, RPL18, RPS13, RPL38, RPL8, RPL21, SMC3, RPL37, LDHB, RPS12, WSB1, S100A10, SSBP2, ACTG1, RPS11, RPL27A, RPS24,
PPIG, PHLDA1, BTG3, SPRY1, ARPC5, IFITM3, SERPINE1, RPS25, RPS2, PSMA7, SEPTIN7, MIS18BP1, KMT2E, PHIP, RAP1B, PIAS1, RPL30, S100A9, VIM, RBBP6, POTEF, RNF145, CDC73, HSPD1, RPL27

Set: Cyclosporin A_SNU-1
Cyclosporin A perturbation in SNU-1 cell line (Tahoe Therapeutics)
